Organism: Homo sapiens
Source: Enrichr library LINCS L1000 CRISPR KO Consensus Sigs
Set type: genes differentially expressed after knockdown, knockout, mutation or overexpression of the named gene
Resource: https://maayanlab.cloud/sigcom-lincs/#/Download

Up-regulated or higher (247):
ABHD4, ADAM19, ADGRA3, ADH1C, ADM, AK1, AK5, AKR1B1, AKR7A2, AKR7A3, ARFIP2, ARMCX1, ARMCX3, ARPP19, ASB13, ATP1A2, ATP8A1, AZU1, BASP1, BBOX1, BCL2A1, BHMT, BIN1, BPI, BTG1,
CA12, CA2, CCDC85B, CCN2, CCP110, CD58, CDC42EP3, CDX1, CEACAM7, CEP170, CHI3L1, CHI3L2, CHP1, CHPT1, CHST2, CLCA1, CLCA4, CNN3, CSF2RB, CTSB, CTSG, CTSS, CXCL1, CXCL8, CYBB,
CYBRD1, CYFIP1, CYTIP, DDN, DDX3Y, DEFA4, DEFA6, DIPK1A, DMXL2, DNAJB9, DUOX2, DYSF, EDEM3, EFEMP1, EFHD1, EIF1AY, ENC1, EPHB2, EVI2A, EYA1, F3, FAM171A1, FBN2, FGF1, FHOD3,
FLNC, FNDC3B, FSTL1, FTH1, GABRP, GBE1, GBP1, GFAP, GGH, GIMAP4, GJA1, GNAO1, GPA33, HEY1, HLA-DQA1, HSPB6, IGSF3, IKBKE, IL7R, JCHAIN, KCNJ2, KCNS1, KDM5D, KLF2, KLF7,
KLF9, KRT81, LGALS1, LILRB3, LOX, LRRN3, LTBP1, LY75, MAB21L1, MAB21L2, MBOAT2, MEF2C, MET, MMP12, MOK, MT1E, MT1HL1, MT1X, MUC2, MXRA8, MYB, MYBPC1, MYL1, MYL6B, MYO1B,
MYOG, NAMPT, NAV2, NDRG2, NDUFB5, NEFM, NETO2, NFAT5, NFIL3, NID2, NNAT, NPY, NR1D2, NRIP3, NSG2, NXPE4, OGFRL1, OLFM4, OLFML2A, OPHN1, P4HA1, PADI2, PBX3, PCLO, PDP1,
PER1, PFKM, PFN2, PID1, PIGR, PKIA, PKM, PLAUR, PLOD2, PLPP3, PNMA2, POPDC3, POSTN, POU2AF1, PPP2R5E, PRAME, PRG2, PRKAR2B, PRR16, PRSS12, PSTPIP2, PTPRD, PTPRK, PTX3, RAB27A,
RAB3IL1, RAP2A, RB1, RCAN1, RCBTB2, RCN1, RGCC, RGS1, RGS4, RHOB, RHOBTB3, RIOK3, RNASE3, RND3, RNF11, RPS4Y1, RRAGD, RTN2, S100A9, SAMSN1, SCD5, SCPEP1, SDC2, SEMA6A, SERPINA3,
SGK1, SIK1, SIX3, SLAMF7, SLC16A1, SLC1A2, SLC25A37, SLC26A2, SLC35D1, SLC4A4, SLN, SOD2, SORBS2, SPINK4, SPOCK1, SRC, SRGN, SRPK2, STAC, STEAP3, STMN2, STOM, SUCLG2, SV2A, TAGLN3,
TCN1, THBD, THBS1, TLR4, TNC, TNNI1, TRIP6, TSC22D3, TSPAN4, TSPO, TTN, UBE2D1, UCHL1, UGT2B17, VEGFC, VNN1, ZBTB38, ZBTB43, ZFHX4, ZG16, ZIC1, ZNF331

Down-regulated or lower (248):
A2M, AADAC, ABCA3, ABLIM1, ACD, ACKR1, ADGRG2, ADH1B, ADIRF, AGR2, AKR1C3, ALDH1A1, ALDH5A1, ALOX15B, AMDHD2, AMIGO2, ANKRD10, ANO1, ANXA4, AOC3, APLP2, APOA1, APOD, APOH, AQP1,
AQP3, ARG2, ARHGEF3, ASPN, ASRGL1, AZGP1, BCAM, BCAP31, BCAT1, BHLHE41, BRINP3, C7, CACNA1D, CBFB, CD99, CDH1, CDKN2A, CEBPA, CHN2, CHRDL1, CLDN1, CLGN, CNPY3, COBLL1, COL15A1,
COL6A2, CP, CPE, CPVL, CRIP1, CRIP2, CRYBG1, CST1, CST6, CX3CL1, CXADR, CYB5A, CYP26B1, DHRS2, DKK2, DNAJC12, DPP4, DPT, DSC1, DSG1, EDNRA, EGFL6, EGR2, EMP2, EMX2,
EPCAM, ESR1, ETNK1, F2RL1, FA2H, FABP4, FAM169A, FBXO21, FGG, FILIP1L, FLG, FLNA, FRY, FZD5, GAB2, GATA6, GDF15, GLDC, GNAS, GPC3, GREB1, HEBP2, HERC5, HERC6, HMGCS1,
HOPX, HOXD1, HS3ST1, HSD17B11, ID2, IFI27, IFIT1, IL17RB, IL1R1, IMPA2, IRAK1, IRF8, ISG15, ITIH5, KCNE4, KIAA0040, KLK10, KLK11, KLK7, KLK8, KLRC3, KRT18, KRT19, KRT8, LYPD1,
LYZ, MAOB, MAP7, MCUB, MELK, MFAP5, MGST2, MMP10, MORC4, MSLN, MTUS1, MUC16, MX1, MXRA5, NDNF, NKX2-2, NPTXR, NR0B1, NR2F1, NSDHL, NUDT9, NUP62CL, NXN, OAS3, OSBPL10,
PAGE4, PARP4, PCSK1, PCSK5, PDGFRL, PDZD2, PDZK1, PEG3, PELI2, PERP, PLAAT3, PLLP, PLN, PMM2, PON3, PPARG, PPL, PPP1R13B, PRSS8, PTGIS, RAB20, RAB25, RAI2, RAMP1, RAP1GAP2,
RASSF2, RBM38, RBM47, RBP4, RNASE1, RNPS1, RUNX3, S100A10, S100A4, S100P, SC5D, SCGB1D2, SCGB2A1, SCGB2A2, SCML1, SCNN1A, SCUBE2, SELENOP, SERINC5, SERPINA5, SERPINF1, SEZ6L2, SFTPA2, SFTPB, SFTPC,
SFTPD, SLC16A5, SLC1A1, SLCO3A1, SLPI, SMC1A, SORBS1, SORL1, SOX17, SPARCL1, SPINK1, SPINT2, SPON1, SPON2, SPR, SPRY4, ST14, ST6GAL1, STK10, STK26, STK39, SULT1C2, TACSTD2, TAPBP, TENT5A,
TESC, TFAP2C, TFPI, TGFBR3, THBS2, TIMP4, TLE2, TM4SF1, TM4SF4, TMEM100, TMEM267, TMPRSS3, TOX3, TRIM14, TSPAN13, TSPAN8, TYRP1, UBA1, UVRAG, VAMP8, ZBTB35, ZNF165, ZNF589

Set: PARVG
